Organism: Homo sapiens
Source: Harmonizome dataset NIBR DRUG-seq U2OS MoA Box Gene Expression Profiles
Set type: drug perturbation
Association: gene-drug perturbation associations by differential expression of gene following drug perturbation
Measurement: gene expression by RNA-seq

Increased expression (178):
TIMP1 RPL28 KRT18 RPL35 RPS5 RPL18A FAU NDUFA11 MT2A LGALS1 MYL2 HMGA1 ELOB C19orf33 RPL37A C12orf57 RPS18 UBA52 COX5B PPDPF RPS15 UBB UPP1 PHPT1 ATP6V0B
COX8A RPL36 SSR4 RPS11 BLOC1S1 RPS9 MRPL13 S100A9 MFSD2B ROMO1 NDUFB7 MZT2B RPLP2 RPL13A RPS16 RPLP0 CRYAB CST3 GADD45GIP1 GSTP1 COX6B1 MRPL41 FIS1 ZNRD2 ZNF90
RPS2 RPS3 CDC20 IFITM3 GUK1 RPL18 CCNI TSTD1 RPL37 LAGE3 RPP21 RPL8 PSMB3 SHC1 CD300LB UBC AURKAIP1 CHCHD5 RPS17 SELENOM SCAND1 PSMB6 TUBB4B NDUFS8 POLR2L
RUVBL2 MFGE8 HSD17B10 RPL15 GAPDH BOP1 S100A6 RNF145 RPS27 BCL7C ECI1 UQCR11 ITGB5 CATSPER1 GSTO1 VPS28 S100A11 POLR2I RNASEH2C TGM2 APOBEC3B SPNS1 NDUFA13 COMMD4 NHP2
RPLP1 MRPL52 PSMC3 TNNI3 RACK1 RPS21 PRELID1 RPL30 UQCR10 PPIB KISS1 SNU13 ZNHIT1 NDUFS7 DNLZ TMEM160 RHOC ARPC4-TTLL3 EDF1 IFFO1 COX4I1 TAF10 IL18 PUF60 LMNA
UQCC2 GNG5 IFI27L2 GALE RPS29 RABAC1 HDAC5 BLVRB NDUFB11 ITPA SLC25A6 DPM3 TMSB10 CD63 YIF1A CUTA PTRHD1 RPL10A GPSM3 FBL CCDC85B HCFC1R1 SLC3A2 SCO2 CISD3
SCG5 FAAP20 RHOF RNF181 MICOS13 POLD2 SEC61A1 SNRPB GPX4 ARPC1B PFDN5 DDTL OTOP2 SDC4 PDLIM4 NDUFB10 NENF TRMT112 ARHGAP25 MRPL14 ADRM1 C19orf53 MZT2A NOSIP DGCR6L
SLC6A3 NEK8 ARHGEF25

Decreased expression (123):
ACTG1, DHRS2, FDFT1, TPM1, POTEF, DHCR7, GLYAT, HNRNPA2B1, MVK, MSMO1, WNT11, RHOB, SOAT2, SCD, GBA2, SPARC, CHCHD3, FSTL1, IREB2, ATP1B3, DCTN4, ERG28, EDN2, MPPE1, CERS6,
S100A10, PCDHB16, TUBB6, SNTB2, ENOPH1, TADA2B, KLF11, DNAJC5, HSPA1A, PPP2R2A, TARDBP, TMSB4X, FAM117A, PUM1, DHX9, IPPK, OAS3, CIAO2A, MTHFD2, SC5D, PYURF, TMEM230, EPDR1, MAP2K1, SQLE,
EWSR1, TEX2, PCBP1, DAND5, MCM3, ERH, KANK1, PEBP1, IDI1, GPC4, POLK, MAGEA1, TPT1, GNB1, YBX3, LPIN1, TCHP, FADS2, STARD4, SH3BP5, SGPL1, PHGDH, RAI1, ING3, RBM3,
SMAD5, PDIA6, CSTF2T, SH3D19, TFG, PHLPP1, SORD, WDR59, PRDX3, DCLRE1B, EID2, CKAP5, SPIRE2, GPRC5A, TYW2, ATP11A, THUMPD2, MICA, CLPTM1L, MKRN2, AOX1, SUMO2, PRNP, TMEM14B, LRRC37B,
JUND, CITED2, TNFSF9, LMBR1, HNRNPR, SLC35E3, MAGEF1, CTR9, MAGED1, DDX17, TUBA4A, TMEM97, OCRL, CALD1, RANBP10, SPAG5, DPP3, FN3KRP, P3H2, TOR3A, LARP1, SYNCRIP, PDE12

Set: AE-64-IK64_10uM
Dose=10uM (Novartis)
